Organism: Mus musculus
Source: Enrichr library Drug Perturbations from GEO 2014
Set type: genes differentially expressed after treatment with a drug or compound
Resource: http://www.ncbi.nlm.nih.gov/geo/

Up-regulated or higher (197):
Gsta1, Myoz2, Zdhhc17, Tap1, Il1b, Ankrd13b, Larp1, Lnpep, Mmp13, Cass4, Chek2, Ms4a3, Atp2c1, Abt1, Tgtp1, Igf2bp3, Gck, Ncf1, Lrfn3, Fut8, Krt80, Bdnf, Sec14l1, S100a8, Serpina3f,
Foxo6, Cxcl9, Gpr171, Cnga3, AB124611, Gbp2, Slc22a2, Slc43a3, Eif2d, Mcm2, Cr1l, Serpinb1c, Iigp1, Zfp658, Cxxc1, Adh5, Mfap3l, Pilra, Tmem45a, Rtbdn, Egr3, AW554918, Hecw2, Nrp2, Slc1a1,
Ntf3, Pacrgl, Igsf6, Gjc2, S100a9, Mtf1, Gstt3, Map3k7, Bmpr2, Sacs, Gbp3, Sez6l2, Apold1, Etv4, Cdx1, Runx1, Chil4, Cd86, Sltm, Nos1, Megf9, Entpd6, Asph, Casp12, Sgms1,
Htr2b, Tmem119, Esr2, Prnd, Fgf6, Scimp, Gpr137b, Zc4h2, Plxnc1, Papss2, Cd160, Haus2, Cecr2, Zfp788, Il15, Il11, Camk2d, Pakap, Tnni3k, Arhgap8, Tpcn2, Amer3, C1qtnf5, Mpo, Ccdc85a,
Il22ra1, Crybb3, Il10ra, Ptpre, Ido1, Vps18, Trpv1, Dclre1c, Col4a4, Pcsk6, Or6ae1, Cd33, Clnkos, Mrtfb, Syne1, Tmem144, Gm12185, Nphp1, Gpld1, Anxa4, Telo2, Chac1, Hif1a, Mrc2, Spata2,
D130062J21Rik, Cacna2d4, Timeless, Etl4, Meis3, Ogfod2, Stam, Ciita, Wars1, Tomm22, Svil, Ctsg, Phf12, Six4, Slc9b1, Cacnb2, Scml4, Pik3c2a, Chd8, Syndig1l, Sh3pxd2b, Chil3, Adamts1, Skp2, Ewsr1,
Klhl34, Or13n4, Serpina3g, Cd300ld3, Adcy8, Irgm1, Gdf15, Elobl, Aox1, Colgalt2, Nkain1, Aim2, Atp8b2, Pphln1, Defb48, Sp140, Zfp608, Casq1, Hnrnph2, Ccdc70, Elane, Acta1, Cnot2, Tmem25, Synpo2,
Scrib, Igtp, Phf21b, Upk3b, Tlcd2, Hr, Itga6, Slc20a1, Pvt1, Ccny, Gbp5, Prkdc, Tmigd1, Klre1, Asap2, Bco1, Mtr, Adra1a, Ctsc, Tafa3, 4930569F06Rik, Hip1

Down-regulated or lower (148):
- 2510042H12Rik (RIKEN cDNA 2510042H12 gene)
- 2610028H24Rik (RIKEN cDNA 2610028H24 gene)
- A1bg (alpha-1-B glycoprotein)
- Aadac (arylacetamide deacetylase)
- Acaa1b (acetyl-Coenzyme A acyltransferase 1B)
- Acnat2 (acyl-coenzyme A amino acid N-acyltransferase 2)
- Acot3 (acyl-CoA thioesterase 3)
- Actg2 (actin, gamma 2, smooth muscle, enteric)
- Adamdec1 (ADAM-like, decysin 1)
- Akr1c6 (aldo-keto reductase family 1, member C6)
- Alas2 (aminolevulinic acid synthase 2, erythroid)
- Aldh1l2 (aldehyde dehydrogenase 1 family, member L2)
- Angptl7 (angiopoietin-like 7)
- Angptl8 (angiopoietin-like 8)
- Apoa4 (apolipoprotein A-IV)
- Apol11b (apolipoprotein L 11b)
- Bmp2k (BMP2 inducible kinase)
- Bpifa1 (BPI fold containing family A, member 1)
- Bpifb1 (BPI fold containing family B, member 1)
- Ca3 (carbonic anhydrase 3)
- Ca5a (carbonic anhydrase 5A)
- Cacna1h (calcium channel, voltage-dependent, T type, alpha 1H subunit)
- Cd207 (CD207 antigen)
- Cd209d (CD209d antigen)
- Cd209f (CD209f antigen)
- Cd6 (CD6 antigen)
- Cenpf (centromere protein F)
- Ces1b (carboxylesterase 1B)
- Ces1d (carboxylesterase 1D)
- Ces1f (carboxylesterase 1F)
- Cfap144 (cilia and flagella associated protein 144)
- Chad (chondroadherin)
- Cib2 (calcium and integrin binding family member 2)
- Cidec (cell death-inducing DFFA-like effector c)
- Cldn3 (claudin 3)
- Clic6 (chloride intracellular channel 6)
- Clstn3 (calsyntenin 3)
- Cntn2 (contactin 2)
- Comp (cartilage oligomeric matrix protein)
- Csmd1 (CUB and Sushi multiple domains 1)
- Cxcl17 (C-X-C motif chemokine ligand 17)
- Cyp2a5 (cytochrome P450, family 2, subfamily a, polypeptide 5)
- Cyp2b10 (cytochrome P450, family 2, subfamily b, polypeptide 10)
- Cyp2b23 (cytochrome P450, family 2, subfamily b, polypeptide 23)
- Cyp2c37 (cytochrome P450, family 2. subfamily c, polypeptide 37)
- Cyp2f2 (cytochrome P450, family 2, subfamily f, polypeptide 2)
- Cyp4a10 (cytochrome P450, family 4, subfamily a, polypeptide 10)
- Dmgdh (dimethylglycine dehydrogenase precursor)
- E2f2 (E2F transcription factor 2)
- Ecrg4 (ECRG4 augurin precursor)
- Efemp1 (epidermal growth factor-containing fibulin-like extracellular matrix protein 1)
- Elovl6 (ELOVL fatty acid elongase 6)
- Epb41l4b (erythrocyte membrane protein band 4.1 like 4b)
- Erdr1x (erythroid differentiation regulator 1 x)
- Ermap (erythroblast membrane-associated protein)
- Fasn (fatty acid synthase)
- Ffar4 (free fatty acid receptor 4)
- Fgf10 (fibroblast growth factor 10)
- Fgf12 (fibroblast growth factor 12)
- Gabrr2 (gamma-aminobutyric acid type A receptor subunit rho 2)
- Gadd45g (growth arrest and DNA-damage-inducible 45 gamma)
- Gfra1 (glial cell line derived neurotrophic factor family receptor alpha 1)
- Gls (glutaminase)
- Gpd1 (glycerol-3-phosphate dehydrogenase 1 (soluble))
- Grip1 (glutamate receptor interacting protein 1)
- Gzmn (granzyme N)
- H19 (H19, imprinted maternally expressed transcript)
- H2-M2 (histocompatibility 2, M region locus 2)
- Hal (histidine ammonia lyase)
- Hamp2 (hepcidin antimicrobial peptide 2)
- Hbb-b1 (hemoglobin, beta adult major chain)
- Hbb-b2 (hemoglobin, beta adult minor chain)
- Hif3a (hypoxia inducible factor 3, alpha subunit)
- Hs6st2 (heparan sulfate 6-O-sulfotransferase 2)
- Kcne1 (potassium voltage-gated channel, Isk-related subfamily, member 1)
- Klb (klotho beta)
- Krt15 (keratin 15)
- Lad1 (ladinin)
- Lbr (lamin B receptor)
- Lep (leptin)
- Lpar3 (lysophosphatidic acid receptor 3)
- Ltf (lactotransferrin)
- Lypd2 (Ly6/Plaur domain containing 2)
- Mbl2 (mannose-binding lectin (protein C) 2)
- Mblac1 (metallo-beta-lactamase domain containing 1)
- Mgst1 (microsomal glutathione S-transferase 1)
- Mlana (melan-A)
- Mmd2 (monocyte to macrophage differentiation-associated 2)
- Mt3 (metallothionein 3)
- Mup2 (major urinary protein 2)
- Mup20 (major urinary protein 20)
- Mup5 (major urinary protein 5)
- Mybphl (myosin binding protein H-like)
- Mycl (Mycl proto-oncogene, bHLH transcription factor)
- Myl1 (myosin, light polypeptide 1)
- Myl4 (myosin, light polypeptide 4)
- Myl7 (myosin, light polypeptide 7, regulatory)
- Nat8l (N-acetyltransferase 8-like)
- Ntn3 (netrin 3)
- Ntrk2 (neurotrophic tyrosine kinase, receptor, type 2)
- Onecut2 (one cut domain, family member 2)
- Opn4 (opsin 4 (melanopsin))
- Otop1 (otopetrin 1)
- Pcsk9 (proprotein convertase subtilisin/kexin type 9)
- Pex7 (peroxisomal biogenesis factor 7)
- Ccn3 (cellular communication network factor 3)
- Pop1 (processing of precursor 1, ribonuclease P/MRP family, (S. cerevisiae))
- Mbp (myelin basic protein)
- Prkar2b (protein kinase, cAMP dependent regulatory, type II beta)
- Pth1r (parathyroid hormone 1 receptor)
- Pygl (liver glycogen phosphorylase)
- Ramp1 (receptor (calcitonin) activity modifying protein 1)
- Reg3g (regenerating islet-derived 3 gamma)
- Ripk4 (receptor-interacting serine-threonine kinase 4)
- Rxfp1 (relaxin/insulin-like family peptide receptor 1)
- Scgb3a1 (secretoglobin, family 3A, member 1)
- Scgb3a2 (secretoglobin, family 3A, member 2)
- Sec14l2 (SEC14-like lipid binding 2)
- Sec14l3 (SEC14-like lipid binding 3)
- Sec14l4 (SEC14-like lipid binding 4)
- Sftpd (surfactant associated protein D)
- Mup1 (major urinary protein 1)
- Slc25a20 (solute carrier family 25 (mitochondrial carnitine/acylcarnitine translocase), member 20)
- Slc4a1 (solute carrier family 4 (anion exchanger), member 1)
- Slc7a10 (solute carrier family 7 (cationic amino acid transporter, y+ system), member 10)
- Sln (sarcolipin)
- Smim3 (small integral membrane protein 3)
- Smim30 (small integral membrane protein 30)
- Snca (synuclein, alpha)
- Sox10 (SRY (sex determining region Y)-box 10)
- Spmip6 (sperm microtubule inner protein 6)
- Sult2a8 (sulfotransferase family 2A, dehydroepiandrosterone (DHEA)-preferring, member 8)
- Svs5 (seminal vesicle secretory protein 5)
- Tbc1d7 (TBC1 domain family, member 7)
- Tff2 (trefoil factor 2 (spasmolytic protein 1))
- Them7 (thioesterase superfamily member 7)
- Timp4 (tissue inhibitor of metalloproteinase 4)
- Tmem151b (transmembrane protein 151B)
- Tmem45b (transmembrane protein 45b)
- Tmprss13 (transmembrane protease, serine 13)
- Trpc1 (transient receptor potential cation channel, subfamily C, member 1)
- Ube2j2 (ubiquitin-conjugating enzyme E2J 2)
- Ubxn10 (UBX domain protein 10)
- Ucp1 (uncoupling protein 1 (mitochondrial, proton carrier))
- Ugt2b35 (UDP glucuronosyltransferase 2 family, polypeptide B35)
- Vamp1 (vesicle-associated membrane protein 1)
- Vit (vitrin)
- Wfdc2 (WAP four-disulfide core domain 2)

Gene list: etoposide mus musculus gpl6887 gse33626 chdir
Study: GSE33626
